CRCGN014_HEPG2_24H:C20
Homo sapiens, Harmonizome dataset Carcinogenome Chemical Perturbation Carcinogenicity Signatures

iq 38.4 um perturbation at 24 h in HEPG2 (Carcinogenome)

Set type: small molecule perturbation
Association: gene-small molecule perturbation associations by differential expression of gene following small molecule perturbation
Measurement: gene expression by L1000 assay

Increased expression (28):
- STK10 (serine/threonine kinase 10)
- STIMATE (STIM activating enhancer)
- GPER1 (G protein-coupled estrogen receptor 1)
- JADE2 (jade family PHD finger 2)
- ADRB2 (adrenoceptor beta 2)
- E2F2 (E2F transcription factor 2)
- NOTCH1 (notch receptor 1)
- CYCS (cytochrome c, somatic)
- MYLK (myosin light chain kinase)
- CARMIL1 (capping protein regulator and myosin 1 linker 1)
- GARRE1 (granule associated Rac and RHOG effector 1)
- LYN (LYN proto-oncogene, Src family tyrosine kinase)
- CHMP6 (charged multivesicular body protein 6)
- NUDT9 (nudix hydrolase 9)
- CIAO3 (cytosolic iron-sulfur assembly component 3)
- IKZF1 (IKAROS family zinc finger 1)
- MLLT11 (MLLT11 transcription factor 7 cofactor)
- ABCC5 (ATP binding cassette subfamily C member 5)
- NR1H2 (nuclear receptor subfamily 1 group H member 2)
- PPP1R13B (protein phosphatase 1 regulatory subunit 13B)
- INPP4B (inositol polyphosphate-4-phosphatase type II B)
- SFTPB (surfactant protein B)
- PLSCR1 (phospholipid scramblase 1)
- COPS7A (COP9 signalosome subunit 7A)
- ATP11B (ATPase phospholipid transporting 11B (putative))
- STXBP2 (syntaxin binding protein 2)
- SATB1 (SATB homeobox 1)
- POLG2 (DNA polymerase gamma 2, accessory subunit)

Decreased expression (14):
CASP7, UGDH, MRPS2, DNAJA3, IARS2, FBXL12, LDHD, EGF, CDC20, SLC35F2, ATP6V1D, OXA1L, RFC2, INPP1
